# GSE153222 FatDiet 20Wks Mm Islet

Organism: Homo sapiens
Source: Enrichr library Diabetes Perturbations GEO 2022
Set type: genes differentially expressed in disease samples or models against controls
Resource: https://appyters.maayanlab.cloud/#/Gene_Expression_T2D_Signatures

Up-regulated or higher (191):
ABCC12, ACAP1, ADAMTS18, ADAMTS20, ADCY8, ADD2, ADGRB2, ADGRF1, ADGRG7, ALPI, ANKRD34C, ANXA13, AOC1, APOA1, APOA4, APOC3, ARX, ASPHD2, ASPM, ASTN2, ATP2B3, AVPR1B, BLK, BNIPL, BTNL2,
C1QL2, CACNA1I, CACNG4, CCDC13, CCKBR, CD109, CD19, CD5, CDHR5, CDX2, CEMIP, CHAT, CHL1, CHRNA3, CHRNA4, CITED1, CLCA1, CNKSR2, COCH, COLQ, CPLX1, CRHR1, CXCR5, CYP1A1, CYTL1,
DAB1, DBH, DDN, DLGAP2, DLK1, DLX2, EDN3, EEF1A2, ELFN2, ENTPD8, EPB41L4A, ESRRB, F5, FABP2, FAIM2, FAM131B, FCGBP, FEV, FFAR4, FGF14, FSD1, GABRP, GALNT13, GCG, GFRA3,
GIMAP7, GPR174, GPR22, GRP, GSTA1, GSTM3, GUCA2B, HHATL, HSPA1A, HSPA1B, HTR3A, IGF2BP2, IL9R, IRX1, ISLR2, ITGAD, KCNC4, KCNJ12, KCNK2, KCNK3, KCNK9, KRT20, LAMA1, LGALS2, LINGO3,
LRRN3, LTB, LY6D, LYPD8, MAB21L2, MCOLN3, MEI1, MEP1B, MGAM, MMP7, MMRN1, MSLN, MUC2, MYO3A, MYO7B, NDST4, NEFL, NKAIN2, NOS1, NPC1L1, NPTX2, NPY, NRCAM, NRSN2, NSG2,
NWD2, OLFM3, OTUD6A, P2RX2, PAX5, PBK, PCDH7, PCDH9, PDE6B, PEG10, PHF24, PHOX2A, PIF1, PIRT, PLIN5, POU2AF1, POU6F2, PRAP1, PRPH, PYY, RBFOX1, RELN, RSPO2, RTP1, SAMD5,
SAPCD2, SERTM1, SFRP5, SLC10A4, SLC18A3, SLC19A3, SLC28A2, SLC34A2, SLC47A1, SLC5A7, SLC9A2, SLC9A3, SOST, SPINK4, SPMAP2L, SPRN, SPTSSB, SST, SSTR1, STAC2, STXBP5L, SUSD5, SYT6, TAC1, TCERG1L,
TEKT1, TFF3, TM4SF5, TMEM45B, TRANK1, TRIM71, TRPC5, TYRP1, UNC5C, UPK3A, VIP, VWDE, WNT11, XIRP1, ZAP70, ZBTB16

Down-regulated or lower (142):
- ABO (ABO, alpha 1-3-N-acetylgalactosaminyltransferase and alpha 1-3-galactosyltransferase)
- AHSG (alpha 2-HS glycoprotein)
- ALAS2 (5'-aminolevulinate synthase 2)
- ALDH1A3 (aldehyde dehydrogenase 1 family member A3)
- ALOX12B (arachidonate 12-lipoxygenase, 12R type)
- ANGPTL4 (angiopoietin like 4)
- ANKRD2 (ankyrin repeat domain 2)
- ANXA8 (annexin A8)
- ARL11 (ARF like GTPase 11)
- ART4 (ADP-ribosyltransferase 4 (inactive) (Dombrock blood group))
- ATF3 (activating transcription factor 3)
- BARX1 (BARX homeobox 1)
- BARX2 (BARX homeobox 2)
- BCAT1 (branched chain amino acid transaminase 1)
- BCL2L14 (BCL2 like 14)
- BMP4 (bone morphogenetic protein 4)
- BOLL (boule RNA binding protein)
- BST1 (bone marrow stromal cell antigen 1)
- C5AR1 (complement C5a receptor 1)
- CABP2 (calcium binding protein 2)
- CCDC175 (coiled-coil domain containing 175)
- CCDC85A (coiled-coil domain containing 85A)
- CCL11 (C-C motif chemokine ligand 11)
- CCR1 (C-C motif chemokine receptor 1)
- CD207 (CD207 molecule)
- CD300LB (CD300 molecule like family member b)
- CD36 (CD36 molecule (CD36 blood group))
- CDH26 (cadherin 26)
- CEBPD (CCAAT enhancer binding protein delta)
- CELA3A (chymotrypsin like elastase 3A)
- CELA3B (chymotrypsin like elastase 3B)
- CLDN24 (claudin 24)
- CLEC7A (C-type lectin domain containing 7A)
- CLPS (colipase)
- CPNE4 (copine 4)
- CRISP2 (cysteine rich secretory protein 2)
- CTRB1 (chymotrypsinogen B1)
- CXCL2 (C-X-C motif chemokine ligand 2)
- CYP26B1 (cytochrome P450 family 26 subfamily B member 1)
- DAPK2 (death associated protein kinase 2)
- DCAF12L2 (DDB1 and CUL4 associated factor 12 like 2)
- DIO2 (iodothyronine deiodinase 2)
- DLX5 (distal-less homeobox 5)
- EGLN3 (egl-9 family hypoxia inducible factor 3)
- EQTN (equatorin)
- ERP27 (endoplasmic reticulum protein 27)
- F7 (coagulation factor VII)
- FABP4 (fatty acid binding protein 4)
- FBP2 (fructose-bisphosphatase 2)
- FGA (fibrinogen alpha chain)
- FHL2 (four and a half LIM domains 2)
- FOXC1 (forkhead box C1)
- FOXC2 (forkhead box C2)
- FOXS1 (forkhead box S1)
- FSIP1 (fibrous sheath interacting protein 1)
- FXYD2 (FXYD domain containing ion transport regulator 2)
- GABRA4 (gamma-aminobutyric acid type A receptor subunit alpha4)
- GABRA5 (gamma-aminobutyric acid type A receptor subunit alpha5)
- GABRR1 (gamma-aminobutyric acid type A receptor subunit rho1)
- GALNT5 (polypeptide N-acetylgalactosaminyltransferase 5)
- GFI1 (growth factor independent 1 transcriptional repressor)
- GINS2 (GINS complex subunit 2)
- GJB2 (gap junction protein beta 2)
- GPR34 (G protein-coupled receptor 34)
- GPX8 (glutathione peroxidase 8 (putative))
- GRIN3A (glutamate ionotropic receptor NMDA type subunit 3A)
- GYPA (glycophorin A (MNS blood group))
- HIGD1C (HIG1 hypoxia inducible domain family member 1C)
- HOXA1 (homeobox A1)
- HOXB8 (homeobox B8)
- HP (haptoglobin)
- HRCT1 (histidine rich carboxyl terminus 1)
- HS3ST3A1 (heparan sulfate-glucosamine 3-sulfotransferase 3A1)
- IGFLR1 (IGF like family receptor 1)
- INHBB (inhibin subunit beta B)
- ITIH4 (inter-alpha-trypsin inhibitor heavy chain 4)
- IYD (iodotyrosine deiodinase)
- JAKMIP2 (janus kinase and microtubule interacting protein 2)
- KCNE4 (potassium voltage-gated channel subfamily E regulatory subunit 4)
- KCNS3 (potassium voltage-gated channel modifier subfamily S member 3)
- KLK1 (kallikrein 1)
- LEAP2 (liver enriched antimicrobial peptide 2)
- LILRA5 (leukocyte immunoglobulin like receptor A5)
- LILRA6 (leukocyte immunoglobulin like receptor A6)
- LIN7A (lin-7 cell polarity scaffold A)
- LMO1 (LIM domain only 1)
- LRRC34 (leucine rich repeat containing 34)
- MBL2 (mannose binding lectin 2)
- MFAP5 (microfibril associated protein 5)
- NINJ2 (ninjurin 2)
- NNMT (nicotinamide N-methyltransferase)
- NOS2 (nitric oxide synthase 2)
- NPR3 (natriuretic peptide receptor 3)
- NTN1 (netrin 1)
- NXPH2 (neurexophilin 2)
- P2RY13 (purinergic receptor P2Y13)
- P3H2 (prolyl 3-hydroxylase 2)
- PDZRN3 (PDZ domain containing ring finger 3)
- PILRA (paired immunoglobin like type 2 receptor alpha)
- PKNOX2 (PBX/knotted 1 homeobox 2)
- PNLIP (pancreatic lipase)
- PNLIPRP1 (pancreatic lipase related protein 1)
- PPBP (pro-platelet basic protein)
- PPEF2 (protein phosphatase with EF-hand domain 2)
- PRDM6 (PR/SET domain 6)
- PRND (prion like protein doppel)
- PRSS1 (serine protease 1)
- PRSS16 (serine protease 16)
- PRSS2 (serine protease 2)
- PRSS57 (serine protease 57)
- PSMA8 (proteasome 20S subunit alpha 8)
- PTER (phosphotriesterase related)
- PTGIR (prostaglandin I2 receptor)
- RARB (retinoic acid receptor beta)
- REG3A (regenerating family member 3 alpha)
- RGS1 (regulator of G protein signaling 1)
- RUFY4 (RUN and FYVE domain containing 4)
- S100A8 (S100 calcium binding protein A8)
- S100A9 (S100 calcium binding protein A9)
- SCGB3A1 (secretoglobin family 3A member 1)
- SEMA5B (semaphorin 5B)
- SERPINB8 (serpin family B member 8)
- SLC10A6 (solute carrier family 10 member 6)
- SLC35F4 (solute carrier family 35 member F4)
- SLC4A1 (solute carrier family 4 member 1 (Diego blood group))
- SLC6A4 (solute carrier family 6 member 4)
- SLPI (secretory leukocyte peptidase inhibitor)
- STC2 (stanniocalcin 2)
- SYCN (syncollin)
- TAL2 (TAL bHLH transcription factor 2)
- TEX35 (testis expressed 35)
- TLR5 (toll like receptor 5)
- TLR8 (toll like receptor 8)
- TMEM182 (transmembrane protein 182)
- TMEM202 (transmembrane protein 202)
- TNN (tenascin N)
- TNNI3 (troponin I3, cardiac type)
- TREML4 (triggering receptor expressed on myeloid cells like 4)
- TRIM10 (tripartite motif containing 10)
- TSPAN1 (tetraspanin 1)
- UMOD (uromodulin)
- VSTM2A (V-set and transmembrane domain containing 2A)

Study: GSE153222
